Gene list: Valdecoxib_SW 900
Species: Homo sapiens
Database: Harmonizome dataset Tahoe Therapeutics Tahoe 100M Perturbation Atlas
Description: Valdecoxib perturbation in SW 900 cell line (Tahoe Therapeutics)
Set type: drug perturbation
Association: gene-drug perturbation associations by differential expression of gene following drug perturbation
Measurement: gene expression by RNA-seq

Increased expression (100):
PTGS2 HIF1A CXCL8 NAMPT TXNIP CYP1B1 PLOD2 RNF145 TM9SF3 SUCO TPR NPM1 ACBD3 PRRC2C GOLGA4 AHR CD44 RICTOR EXT1 MKI67 SMOX CTNNB1 CENPF ITGA2 WDR26
ETNK1 FNDC3B BIRC6 YME1L1 TOP2A CD109 P4HA1 SEC23A NRIP1 PELO NIPBL NEK7 UBR5 HMGB3 ERO1A KSR1 VMP1 ARHGEF12 B4GALT5 PJA2 RBM25 ADD3 ABCA1 AKAP9 PTBP3
PABPC1 NUP58 RAB8B UBE2H OGA GPBP1 KCNK1 ASPM CDC73 GCC2 KMT2C TENT2 UBA6 FBXL5 CEP350 RUNX2 RANBP2 SOS1 EREG MIS18BP1 B2M ASAP1 PNISR HOMER2 FNBP1
PAN3 FXR1 TMF1 GPCPD1 EPS8 EYA1 RO60 PPP2R5E ATL2 COPA RNF24 VAPA ANKRD28 WAC PGK1 CACUL1 PTPN12 ERBIN ADAM17 KDM2A CTNND1 ZFAND3 NPC1 WDR45B COG5

Decreased expression (100):
NRG1, FN1, HMGA2, ASPH, TRIO, KCNMA1, TMSB10, SYT1, NDRG1, KCNQ5, GRB10, SQSTM1, HLA-B, STC2, ACTG1, IFI27, PLCB1, GLIS3, DNAH5, MRPS6, LIMCH1, AEBP2, INTS6, ZC3HAV1, EFNA5,
HSPA5, HSP90AA1, PTMA, SLC5A3, RAI14, IGFBP3, APBB2, IMMP2L, PDE4D, FTL, SCD, SLC35F3, SOX5, TENM4, LOXL2, RNF213, CUX1, PRKCA, SFRP1, CADM1, MAP1B, LMNA, HIPK2, TSHZ2, PHLDA1,
IER3, RACK1, LRMDA, LRRC23, ABR, SERPINE2, MAML2, TPT1, TMSB4X, AHNAK, RANBP17, PRH1, RASAL2, IGFBP5, DPYD, PSD3, MCL1, CD55, RIGI, DCBLD2, WSB1, MYOF, IFI44L, AHNAK2, RABGEF1,
FOSB, TNS3, S100A6, ZBTB20, LY6E, FLNA, LOC102724023, NALF1, RAD51B, CNIH3, S100A10, ZFP36L1, TANC2, HMGA1, TFPI2, ABL2, SOX4, EMP1, EGR1, TUFT1, ACTN4, NBEA, DDX5, ATXN1, TTC28
